Gene set: GSE111247 2 V 4 TEMOZOLOMIDE HUMAN
Species: Homo sapiens
Database: Enrichr library RummaGEO DrugPerturbations 2025
Study: GSE111247
Set type: genes differentially expressed after treatment with a drug or compound
Resource: https://rummageo.com/

Up-regulated or higher (361):
AAAS, AARS2, ABCB1, ABCB8, ABCC10, ABCF1, ABHD12, ACACB, ACD, ACOD1, ACP2, ACP4, ACSF3, ADCY6, ADGRA3, ADGRE5, ADM, AHCY, AKAP1, AKAP12, ALKBH2, ALX4, AMER1, AMIGO3, AMPD2,
ANAPC2, ANKLE1, ANKRD39, AP4B1, AQP6, ARFGAP1, ARFIP2, ARHGAP17, ARHGEF10L, ARHGEF4, ASL, ATF6B, ATG9A, ATP11A, ATP13A1, ATP1A4, ATP6AP1, ATP6V0A1, ATP6V0B, AUP1, B4GAT1, BACE2, BAG6, BAMBI, BCS1L,
BEGAIN, BIN3, BLTP2, C19orf33, C1orf116, C1QTNF7, C2CD2L, C8A, CALB2, CALML4, CAMK2G, CARM1, CCDC57, CCDC89, CCL2, CD109, CD320, CD44, CD99L2, CDH24, CDK10, CDK5, CDK6, CEACAM19, CERS6,
CHAF1A, CHD8, CHPF2, CHRNA2, CHST12, CHST14, CHTF18, CIART, CILP, CLDN16, CNNM3, CNPY3, COASY, COPG2, COQ8A, CPA4, CPA5, CRISPLD2, CRTAP, CRYGN, CSNK1D, CTSA, CTSB, CYB561D2, CYB5R1,
CYP24A1, CYP2S1, CYTH4, DCTPP1, DDX39A, DDX41, DDX51, DELE1, DEPP1, DGCR2, DHPS, DHX35, DHX8, DKK1, DNAJC5, DOLPP1, DPH1, DPP9, DRG2, DTX3, DUS2, EEF2, EFNA5, EIF2B4, EIF3CL,
EIF4B, ELAC2, EMC3, EML3, ENOSF1, ENTHD1, ERGIC1, EZH1, FAM24B, FASTKD4, FITM2, FKBP15, FOXRED2, GADD45G, GALNT18, GBA1, GGA2, GJA3, GMPPB, GNPDA1, GPAT4, GPNMB, GPR39, GRN, GTF2H4,
GTF3C1, GTF3C2, HMBS, HMGXB3, HRC, HSD11B2, HTR3A, HYAL2, ICAM1, ICMT, IDH3G, IGFBP5, IGSF9, IL18BP, IL18R1, IL1RAPL1, IL24, IL3RA, IMPDH2, ITIH1, ITPRIP, JAG2, JMJD8, KAT2A, KLHL17,
KPRP, KRI1, KRT5, LAMB3, LARS2, LCE5A, LEMD2, LGALS3BP, LMTK2, LPIN3, LRFN3, LRG1, LRPAP1, LRRC37B, LRRN2, MAN2C1, MATCAP1, MCM3AP, MCM4, MCM5, MCM7, MED9, MFNG, MICALL2, MLEC,
MMP10, MPDU1, MPG, MPP4, MRNIP, MRPL41, MRRF, MTG1, MTX1, MXRA8, MYBBP1A, MYCBP2, NAA40, NAGPA, NANOS3, NCAPH2, NDOR1, NECAP2, NGFR, NOD2, NOTUM, NR1H4, NTN4, OR10K2, ORMDL3,
OXA1L, P3H4, PAQR6, PAQR7, PDPR, PDRG1, PER1, PFAS, PFKM, PIGO, PIGU, PLAU, PLAUR, PLCG1, PLEK2, PLOD3, PMPCA, PNKP, PNPLA6, PNPLA7, PODXL2, POLD3, POLGARF, POMGNT1, PORCN,
PPIL2, PPT2, PRKCSH, PRLR, PRSS38, PTCD1, PTDSS1, PTDSS2, PTOV1, PTPN20, PXDN, PXMP2, RAB9B, RALGPS2, RAMP3, RAX2, RECQL4, RGL2, RIPK2, RIPOR1, RITA1, RNF121, RNF215, RNF223, RNF26,
RPL7A, RPS10, RRH, SDF4, SELE, SELENOW, SEMA4C, SERPIND1, SF3B4, SFRP1, SHPK, SIGMAR1, SLC12A9, SLC14A1, SLC1A7, SLC27A4, SLC38A12, SLC39A7, SLC4A2, SLC5A6, SLC6A12, SLC6A19, SLC6A6, SMAP2, SMIM24,
SP8, SPDEF, SRRT, SSX7, ST3GAL4, STK36, STRIP2, SYNGR4, TAF1C, TAFAZZIN, TAGLN3, TANK, TARBP1, TARBP2, TARS2, TBC1D24, TBC1D8, TBC1D9B, TCOF1, TDRD15, TECR, TEX2, TFAP2C, TFPI2, THBS1,
TIMP1, TLCD3A, TM4SF4, TM9SF1, TMED1, TMEM132D, TMEM161A, TMEM18, TMEM184A, TMEM63A, TNPO2, TOMM20, TONSL, TOP3B, TRERF1, TRMT2A, TTC31, TTC38, TUBGCP6, TUFM, TUNAR, UBASH3A, UBR4, UBR5, UHRF1,
ULK3, UNC5C, VOPP1, VPS53, WDR33, WDR7, WDR87, WDR90, XYLT2, ZFYVE27, ZNF783

Down-regulated or lower (379):
EIF1AX PRKRA SET SLC30A9 SUMO1 ATP5F1C HSD17B7 SCFD1 MTPN ZNF302 ABCB5 DBI RAP1B FYN SCOC CYP51A1 HES6 RNASE1 MTERF3 SLC25A32 PI4K2B GOLGA7 UFSP2 ANXA1 TMEM64
GNE PCNP ZNF362 LRIF1 SLC71A1 LIN54 OLA1 EIF4G2 ZNF25 FADS2 ZNF597 BLZF1 SRR VCAM1 HNRNPH3 ANXA2 EID1 ACBD3 CNOT6L SENP6 QTMAN LSM5 CHODL POC5 DEK
OR10G3 SLC38A9 SHOC2 TPD52 PPIG MTMR9 PSMD6 CCNYL1 LONRF1 UBE2A CNN3 API5 NPR2 PPIP5K2 WNT3 PRRX1 RHEB DCUN1D4 TXNDC9 PARP11 GNG5 CDKN1B EXOC5 CYB5B NCKAP1
C6orf62 VPS35 WASF1 TSEN15 CCDC54 CMTM4 CSDE1 DDTL FAM177A1 STYX LDLR TAX1BP1 GBX1 CCNI NOPCHAP1 PCDHB11 RWDD4 ACLY CYP4F11 COMMD2 EFR3A DENND10 HNRNPM PRUNE2 CNTRL
CAPZA2 KATNA1 ZNF675 TRIP4 NSA2 FMN1 LIX1L USP9X CFAP36 KLHL9 GNAQ CHST15 TASOR QNG1 SNTB1 VAMP3 ZNF569 PLGLB1 NIFK TRMT1L AGPS KLHL5 ATP5F1E FDFT1 SERTAD4
RAB6A PRKAR2B CYCS DHCR7 ZNF419 CGRRF1 CDC40 ANXA7 INSIG1 THAP12 TOMM70 ERG28 ZC3H6 TULP3 THAP2 SREBF2 VPS37A UBE2Q2 AEBP2 TAF13 SOAT2 SLC2A4RG KATNBL1 STMP1 RMDN1
FOXN2 RWDD1 IDNK DORIP1 RAP2A ARF6 HNRNPCL1 ZNF322 TREML2 SCCPDH MSRB2 CDV3 TAOK1 HMX1 MED4 RAP2C ATP5PB PSD3 HNRNPR DUSP11 NCOA7 SLC66A3 XIAP FAM229B CEP57
RANBP9 PLGRKT NECAB1 PPM1B SNRPG PNMA8C DNAJC21 PLXDC2 RSPH3 STX12 PPP1R21 LIG4 HMGCR TIPRL FGFR1OP2 FAIM SLC25A1 SARNP BROX ENTPD1 FUNDC1 PTPN12 RIMOC1 S100A10 PANK3
MOB4 RYK AP2B1 PLEKHA8 TMEM97 CARD16 SOS2 PLPBP CALM1 IMPACT SQLE GPALPP1 ATG5 BLOC1S5 PPIL4 TMA7 TSLIG2 TRIM26 SNRPF STARD4 CGAS TJP1 RAB5A PSMG1 SEPTIN10
FDPS PAFAH1B1 CETN2 DPEP2 GDNF ADH6 NUDT21 FAM149B1 RAB33A MPC1 CCDC186 MOSPD2 RO60 MED30 KLHL2 PIK3C2B LYSMD3 PTP4A1 LEF1 CLIC3 PIGM CRYZ HADHA MYL12B VN1R2
SMIM15 PAIP1 RAD17 LGALS3 ACTR10 UCP2 HMGCS1 MVK PNPLA3 USP32 PTS EXOC1 MORN2 DNAJB9 UBE2D2 CKS1B PHF14 ZNF184 GSAP S100A11 COX7A2 BCL11B NCK2 GNG10 GDAP2
SIN3A DNAJC15 HDGFL3 RBP3 HMGB3 SRP9 TP53INP1 ARL5B THAP5 RTN4R NSDHL GORASP2 NTAQ1 COMMD3-BMI1 UBE2K PCM1 PSAT1 PNRC2 IDI1 DDX50 GUF1 HMGB2 PSME3IP1 TMEM170B CNEP1R1
PRR13 RNF11 PSIP1 MAP4K4 MVD GRID1 LPIN1 TDRD3 SCD ATP5PF URI1 NFU1 CTBP2 PLCL2 IFT74 SH3GLB1 C11orf58 CAPZA1 MAP3K7 AZIN2 RAB18 JDP2 JAKMIP2 USP25 CEP20
COX20 NKX2-2 OPTN BLOC1S6 ATP5MK ROCK1 LPGAT1 INIP SLC6A14 ITPRIPL2 ATP5F1B ZBED11 DCLRE1A CCNK MUSK PHGDH SRSF3 MSMO1 C11orf71 SEPTIN6 TRA2A RAB14 CEBPG IFT52 MTRF1L
RAB10 DMRTA2 KRCC1 ARMC10 DPYSL2 KYAT3 COMMD1 NOL7 PLA2G3 SBDS UFM1 TLK1 RNF103-CHMP3 CYBA NDUFC1 CHMP5 TMEM65 ZNF641 TRIM21 GSK3B SLC25A36 KANSL1L BCL2L11 NPAS2 AZIN1
NGLY1 NFE2L2 MCUR1 PPP4R3B
